BRD-K70281171_U 99194 maleate_HA1E_24.0_h_10.0_um
Homo sapiens, Harmonizome dataset LINCS L1000 CMAP Signatures of Differentially Expressed Genes for Small Molecules

Set type: small molecule perturbation
Association: gene-small molecule associations by differential expression of gene following small molecule perturbation
Measurement: gene expression by L1000 assay

Increased expression (72):
ZNF395, HOPX, F11R, IFNAR1, PSMB9, SCGB1D2, SLC5A3, PLEKHM1, LMO3, PLA2G4A, VTCN1, TRDV3, PTK2B, SPON2, MMP11, SDC1, IFI16, DNMT3A, SULF1, PRUNE2, 1060P11.3, IGL, CD40, RNASE1, TUBB2A,
NVL, MDK, CDK14, TMEM158, SCGB2A2, LYN, HLA-B, PEA15, SLC6A8, LGALS9, MAGEA3, MECOM, PMM2, S100A8, STAP1, ITM2C, USP18, PTN, SLC2A5, ZNF274, IGLL3P, A2M, DEPP1, CFDP1, DENND1B,
HLA-DQB1, COG7, BPHL, TRD, NPIPB3, RNASE6, JCHAIN, MMP9, GNA15, NR1H2, ZFP36L2, NPRL2, VEGFA, SCGB2A1, HLA-DQA1, CTNND1, GUCY1A1, PIK3CA, CHST1, ADGRF5, TNFRSF21, TENT4A

Decreased expression (57):
CHPT1, CYP1B1, NQO1, CLU, ANXA5, POLR2I, FUT8, ATP6V0E1, SLC39A4, GAS1, NFIB, IL6ST, GOLGA8A, DKK1, BASP1, CPS1, CST3, CDKN1C, PHACTR2, ZEB2, CAPNS1, PSENEN, TM4SF1, SACS, CRISPLD2,
CYBA, MBNL2, TBCB, CXCL1, SECISBP2L, PDLIM5, PTGDS, CELF2, CDH2, COL9A3, DDX17, TENT5A, COX6B1, AKR1B10, CXCL5, TOB1, SLIRP, ANXA3, RARRES1, AKAP12, TGFBR2, SNAPC1, SLPI, ALDH1A1, PTGES,
LYRM1, MRPS30, TMX4, HSPA1A, TCN1, QDPR, ATMIN
